Organism: Homo sapiens
Source: BioGRID ORCS
Library: GECKO v2 (CRISPRn, knockout, Cas9)
Format: Pool, negative selection
Genes scored: 17627
Analysis: CERES
Hit criterion: Score.2 (FDR) < 0.05
Study: Aguirre AJ (2016), PMID 27260156

Hits (2130):
BUD31, ISY1, LONP1, KPNB1, POLR2D, SFPQ, NOP16, UBE2I, AFG2A, BRF1, RPS19, PRPF19, RPL3, ATP6V0C, CCNA2, HNRNPU, MYC, WDR82, PES1, DHDDS, HSPA8, TCP1, SMU1, IMP4, POLR3A,
RPL32, RAN, PRPF38B, SF1, POLR2C, GMPPB, ASH2L, SF3B1, PLK1, RMP64, CTDP1, CCT8, RPLP0, EIF3I, HINFP, RPL38, DBR1, MED8, CCT4, INTS8, NUTF2, AFM, UBL5, PTPMT1, SBNO1,
CDC45, NUP93, RPF2, ECD, FBL, NPAT, RPL18, NOP58, RBM39, PSMB4, EIF3D, GEMIN5, DHX15, CDC16, DARS1, RPS11, EIF2B2, RPL13A, GBGT1, POLR1E, RFC5, CPSF2, MED30, EXOSC10, CDC23,
RPL9, LSM11, ATP6V1B2, SF3B5, CDC20, LARS2, MDM2, PCNA, SNRPD1, VPS28, PSMB7, HAUS3, TOMM22, RPL23, VCP, MRPS21, PSMD12, CDC7, NFYC, CTAGE8, VPS25, AK6, TRMT5, HARS1, RPP14,
SPATA31A7, IARS1, PMPCA, POLR3H, NFS1, RCC1, CIAO2B, RACK1, RNPS1, WDR74, SOD2, CLEC18C, NOP56, CHEK1, RPL37A, NCAPG, CHMP2A, PSMB3, SNRPF, GRPEL1, KNL1, TPX2, TRAPPC1, RPL34, TAF1B,
DDX41, TICRR, CMPK1, NLE1, POLR2E, UFD1, DNM2, CAPZB, IPO13, RPS20, UPF1, KANSL2, ISG20L2, PSMA5, SKP1, RPS18, DDX10, HEATR1, SART3, GAPDH, MAD2L1, ZFP82, DDX49, MARS2, PRIM1,
ABT1, ECT2, HYOU1, TNFRSF13C, FARSA, SF3B4, RPS28, GNL2, GTF3C1, RPA1, PTPN23, GNB1L, XAB2, SPC24, POLE2, RPS5, EIF6, RPS24, RPL13, SNRPA1, LSM7, POLR2L, RPL12, SENP6, STT3A,
SNRPC, WDR33, RPL8, WDR12, GINS3, RAD9A, NOL6, LTV1, PSMD7, DTYMK, ERH, PDRG1, ELP6, DHX8, LSM2, SRP9, PDCD2, NELFB, PSMA6, PHB1, UQCRC1, DDX21, GFM1, LIN37, HUS1,
PSMD8, RTCB, GTF3C4, TUBGCP4, RSL1D1, RPL4, RPP38, ACTR6, TRMT112, RFC4, GOLGA8N, UBE2M, NDOR1, ACO2, PCID2, EXOSC8, NUP85, GPX4, RPL30, NRF1, HNRNPC, HMGCS1, RBM25, PRPF38A, ANAPC4,
DIMT1, RBX1, EIF2B5, VHL, CPSF3, PHB2, RRP9, NAA25, RPS13, SMC4, NOP14, PPP1R10, HNRNPK, CHMP7, PHAX, WDR3, MRPL57, MRPL18, NUS1, BCAS2, CRCP, DUT, FNTB, IARS2, EIF2S1,
PSMD14, WDR43, CENPM, AASDHPPT, RANGAP1, RABGGTB, RBM14, RPL7, DPAGT1, DMAP1, TSR1, ARIH1, RPL6, ERCC3, RFC3, SRSF1, ALDOA, SSU72, MCM3AP, PCBP2, POLR2K, PPP4C, ATP5ME, TSEN54, PSMC4,
YARS2, CDCA8, YARS1, CABIN1, PPAN, RRM2, NCBP1, RAE1, PAK1IP1, NOP2, RPL36, POLR1C, HSPA5, TRAPPC3, TAF8, CCT2, PELO, DHPS, NXF1, SNRNP27, SNU13, ATP5F1B, UTP3, UBR4, ZMAT5,
RPS10, NPLOC4, PSMB1, MIS12, AURKA, TP53RK, PABPN1, DDX56, MRPL39, PRPF8, RPL24, CDK2, EIF2B3, COPA, CHMP6, PFDN5, SEC61A1, KIF23, TRAPPC8, CENPW, COPS4, PABPC1, CDT1, RAD51, BIRC5,
PPIL2, SNRNP25, CARS2, NAE1, ATP5PB, PFDN6, PFN1, USPL1, NMD3, DDX20, POLR1B, TBC1D3F, TMA16, NOB1, BARD1, AP2S1, VPS13D, ACTL6A, RMP24, NOP10, WDR70, EFL1, SRSF3, NUP54, METTL14,
COPS3, DAD1, SMC2, GINS4, POLR3B, DCAF13, ATP6V1H, COPB1, NVL, RNMT, PFDN2, ORC1, RPL11, RIOK1, CUL2, GPN3, RSL24D1, MCM4, SNUPN, RPS26, EIF2B4, NSMCE3, COPB2, RPA2, YKT6,
NOM1, AGAP6, NDUFS5, EGFR, EIF1, RAD21, PCF11, TBL3, PSMB2, TRAIP, PPP1R8, POLR1H, HSCB, EBNA1BP2, CTU1, MED21, GLE1, RPL37, UTP20, SNRPD3, ALG2, COASY, RRP36, SUPV3L1, IPO9,
HAUS1, DDX27, ARPC4, SPC25, SRSF11, PRPF6, MED17, RPS21, VRK1, GTF2B, RUVBL1, ATP2A2, ANAPC2, PGAM1, CENPL, RPL15, CSTF1, CENATAC, EIF3B, OSGEP, GFER, RNGTT, TUBA1B, DDX24, RPAP2,
PSMB5, SNAP23, PSMC3, TAMM41, ORC6, GPN2, IMP3, GNL3, UBA3, TSEN2, ICE1, NUP155, TRIAP1, SRPRA, PSMD1, BRAT1, POLD2, MSTO1, DHX9, STX18, LETM1, GTF2A2, DDX5, NUCLEOLIN, HAUS4,
XRCC6, MDC1, RPS15A, RPL26, TIMM10, RBBP6, TARDBP, SF3A3, DBF4, NELFA, RPS8, ST20-MTHFS, QARS1, RPUSD4, MRPL53, MRPS28, SNAPC2, VARS1, RPF1, INTS9, PRPF4, E4F1, GTF2E2, SPDL1, TONSL,
DHX33, POLE, GINS1, CIAO1, LARS1, CSTF3, DROSHA, COPS6, PSMC2, CHAF1B, RPA3, MCM6, EXOSC2, ATP6V0D1, NSMCE2, TINF2, SNRNP35, MRPS24, BRD4, MRPS30, POLD3, SRSF7, NDUFB10, SMARCA5, NUF2,
PSTK, TEFM, MED20, RUVBL2, DNAJA3, POLR2B, RPL31, PRMT1, TUT1, PSMA7, YEATS4, REV3L, HNRNPL, HECTD1, TUBG1, ATP5F1A, EP400, U2AF1, AGAP5, MAK16, RNF4, SHQ1, FURIN, CKAP5, MED26,
AIRIM, SUDS3, MED4, GGPS1, POP7, FDX2, KARS1, NDC80, COA7, EIF2B1, POLR3E, EIF4A1, SUPT16H, MAX, RPL19, TXNL4A, UTP18, ELP5, PSMD2, SPCS3, SNRPG, MTOR, SYMPK, SMARCB1, SKA1,
VPS72, NARS2, RBBP4, RPS16, NIP7, MRPL10, INTS2, WDR55, CENPC, MFAP1, POLR2H, SEM1, SRSF10, NUP35, SDAD1, POLR1F, RPL35A, NOL9, COG4, RPN2, RARS2, PNO1, PUF60, DNTTIP2, INTS13,
SS18L2, GABPA, EIF4E, SRP54, RPL27, GTPBP4, UQCR10, POLR2I, POLD1, SMC6, EXOSC7, CSNK1A1, ZBTB17, FARSB, SDHD, NUP160, TBP, NEDD8, RPL5, BUB3, URB1, TACC3, ARFRP1, MCM7, NOC4L,
ARMC7, PMPCB, TOP2A, CEP85, CDIPT, MRPL36, RPS12, SARS1, WDR77, TAF12, SACM1L, WDR75, SNW1, USP7, TSG101, EXOC7, TUBGCP3, NGDN, MTG1, HYPK, DAP3, NDC1, NELFCD, PSMG4, PSMD6,
EIF5, SMNDC1, PDCD11, THOC3, WDHD1, DDOST, NUDT21, MAD2L2, PPP1R15B, GTF2H3, RRS1, U2AF2, RPAIN, TFAM, NCAPG2, RPS3, MEPCE, TTI2, GRWD1, GOSR2, SPOUT1, COPE, BDP1, SEC61B, MPDU1,
NDUFAF3, KIF11, RPS23, RPL29, CFL1, RPP21, DONSON, PCDHGA4, RANBP1, INCENP, NAA20, DDX55, RPS29, MZT1, PTPA, SNRNP70, PKMYT1, PTPN11, SUPT6H, UTP25, NSMCE1, POP5, PSMA4, WASF2, METTL16,
KTI12, SNRNP40, CCT5, KAT8, HDAC3, HSPE1-MOB4, NOL12, THOC5, DDX46, GPS1, VMA12, TRAPPC4, CFAP20, ANAPC5, SNIP1, SYS1, TSEN34, RRM1, WDR59, NEDD1, MDN1, NIPBL, DDX59, SRRT, ARCN1,
CDK1, SOD1, UBA2, POLR2F, DIS3, IL1B, WDR7, ISCA2, ASF1B, RPS14, SRP19, GUK1, UTP4, PWP2, POTEG, SRRM1, PSMA3, UBE2D3, MED11, TOE1, MASTL, AHCY, NCAPD3, SMC5, ACTR2,
YJU2B, ARL2, NAA50, NUP153, NUP43, PMM2, ATP6V0B, PPWD1, RPS27, MRPL17, NSF, PSMC5, SGO1, GTF3C6, COG2, ALG6, TTK, PGS1, MRPL40, SRSF2, NFYB, INTS6, KANSL1, IK, NRDE2,
RPL7A, MED31, MARS1, TTF1, AURKB, YPEL5, DNM1L, TRIR, AKIRIN2, FIP1L1, UBIAD1, VMA22, EIF5B, WARS2, ELL, MCM5, XPO5, ADPRS, LRR1, ELOA3BP, TMED2, LSM10, USP14, SRP72, WEE1,
SDE2, NUP62, PRPF31, YY1, ELOB, PCBP1, MCM2, LTO1, BUB1B, UBA52, CSE1L, MED9, SUPT4H1, CEBPZ, SRCAP, CCNH, CHERP, TRAPPC11, RPL7L1, MIS18A, WDR46, NIFK, BANF1, HSP90B1, DNLZ,
PPIL4, RPAP3, MRPL47, SF3B6, RFC1, FXN, POC1A, MRPL34, SLC7A6OS, GAR1, PPP2CA, MRPS6, RBBP5, STXBP3, PRELID3B, SMC3, RTF1, ACSL3, EIF4A3, TAF5, RPL18A, STX4, MIB1, TIMM23, UBE2Q1,
EXOSC5, MRPS25, HJURP, COQ2, H3-3B, LAMTOR3, MRPL23, PPP2R1A, LSM8, ATP5MF-PTCD1, MFN2, CCND1, ZNF830, NAA30, SAP18, DHX38, KRR1, EXOSC1, EXOC8, NUFIP1, SLC39A10, CHORDC1, GTF2H2C, TOMM40, PSMA1,
DDB1, MRPS18C, RPL27A, PYROXD1, CENPH, CMTR1, METAP1, BMS1, TUBGCP6, SCO2, CCDC86, MRPS23, DCTN3, SDHC, MRPL44, HAUS8, CHMP4B, DET1, VPS33A, STIL, PTMA, COX6C, CSNK2B, ELOC, WDR83,
RPS25, FTSJ3, DTL, SYVN1, COG3, EXOSC3, TAF1C, CNOT3, METTL1, MRPS18A, ATP5PO, DDX42, TPR, NASP, POLE4, CENPK, GEMIN6, NDUFA13, YRDC, MRPS11, VPS51, MRPL42, MRPL16, SRFBP1, CDC27,
EWSR1, BAP1, POLR3K, POLR2A, TUBA1C, COX5A, COMMD3, DNAAF10, PEDS1, DDX52, RRP15, WDR73, TBCA, EEF2, CCDC12, TCOF1, CIP2A, MIOS, NHLRC2, BORA, NCAPH, STRAP, EIF3A, CDC73, INTS3,
SSRP1, RMI1, GPATCH4, DPH3, TNPO3, SNAPC3, ZNF84, NUP133, RBM17, PRKRA, ACTR10, ELP1, ESPL1, RIF1, CDK12, ARID1A, COG1, TKT, RPN1, SFSWAP, ABCF1, SEC13, CDK11A, TTC14, MRPS16,
SEC62, ZNHIT6, ATP6V1G1, ILK, CIAO3, ARPC3, PRELID1, RFX5, TAF10, RTF2, ETF1, OSBP, UBE2N, BRCA1, DENR, SNF8, VPS29, CCDC59, NOL8, TIMM29, PPIL1, RPL35, EXOSC4, GET3, H4C15,
TOP3A, RBM42, RPS15, DPM3, MYBBP1A, GARS1, CAP1, CWC25, EIF3K, ABCE1, KIF18A, METTL3, WDR18, CNOT2, MED6, SEH1L, ADSL, POLR3C, CINP, MYH9, DNAJC8, PWP1, THOC7, EIF4G2, LIG4,
HTRA2, PRPF40A, DCPS, POLR2J, ACTG1, VARS2, PISD, GFPT1, TEX10, NHP2, MCM3, GTF3A, SIN3A, GJB2, ATP6V1A, PTK2, MRPS31, MAT2A, PDCL3, SOHLH2, TBCC, DDX47, VMP1, EXOSC9, INTS15,
ENO1, WRAP53, POLE3, SCD, GGT1, MESD, CFAP298, OIP5, SEC63, NDUFS8, NDUFS2, ROMO1, PSMD3, MRPL12, ZCCHC9, CRNKL1, PSME3, ATP5PD, MTIF2, DCTN5, COA5, MRPS34, RNASEK, PPP1CB, SUMO2,
DYNC1H1, ACTR3, MRPL21, NOL11, SRP14, RBM18, CCT3, BRF2, ANKLE2, GINS2, IDI1, TUBE1, LIAS, SMARCD2, CDK9, MRPL13, RPLP2, RPL14, CRLS1, CARS1, TADA3, LIN54, WDR1, CDC37, NSA2,
HID1, KIN, FBXO5, NOL10, TPRKB, ELOF1, UTP15, DYNLRB1, CTCF, MTRNR2L1, TOMM20, NAPA, DARS2, NAA15, CHTF8, RRP1, NAPG, CEP97, RPS6, TWNK, COX4I1, EEFSEC, NDUFB6, MTG2, MED7,
TFRC, ATR, SEC61G, THOC1, POLRMT, MRPL9, NUBP2, NDUFAF1, ITGAV, IPO5, TMEM242, SF3A1, NDUFAF5, CENPE, NUMA1, EXOSC6, SMN2, RPLP1, LSM4, XRCC5, FUS, UPK1A, VPS4A, UAP1, REXO2,
ZZZ3, MED28, COX15, ACTR8, RBM22, BYSL, TAF2, CYCS, AP2M1, CDC5L, MRPL4, ZPR1, TRNT1, SARNP, TNS3, PNKP, CTNNBL1, XRN1, ESS2, MRPL19, NDUFV1, PSMC6, TUBGCP5, KIF14, ADAT3,
SON, FDX1, UROD, MRPL38, SART1, DGCR8, DIDO1, NDUFB4, CDC123, UQCRQ, ANAPC10, IPO7, RAB1B, PREB, HIRA, SNRPB, ZCCHC7, SASS6, DYNC1I2, SAP130, DHX35, RPL23A, WASHC2C, TIPIN, MRPS12,
COPG1, HGS, MPV17L2, H2AX, PPIH, SETD1A, USP39, DHX36, EEF1B2, ELP2, SNRNP48, LSM3, ZRANB1, KANSL3, CDK6, HSPA9, CMTR2, ELP3, ATP13A1, PCYT1A, MRPS18B, RIOK2, UBE2H, SRRM2, TBCD,
TIPARP, MTREX, SLC39A7, HOXD13, ERAL1, ALG8, IDH3A, CPSF4, GTF3C5, HNRNPM, PRPF3, NSUN4, TRMU, TSFM, LIPT1, PPP1R13L, YEATS2, GTF3C3, NPIPA5, NOP9, GPR61, DDX39B, USP5, CERS1, CDIN1,
CTU2, SPRTN, RBM14-RBM4, PRPF39, RCL1, PLA2G1B, PTTG1, AHCTF1, PSMD4, TPI1, NDUFAF7, SRSF6, YJU2, PSMG1, SLC25A3, ANAPC11, KCMF1, TRMT6, SETD2, SARS2, COPS8, LINC03124, EMC6, POLR1D, BLM,
MLX, HMGA1, LRP5, DCTN2, DSN1, FKBPL, NDUFB9, QRSL1, TOP1MT, SF3A2, UBE2K, NCBP2, METTL17, MNAT1, THAP1, C17orf58, REX1BD, TANGO6, PTCD3, ATP5F1D, SAP30BP, RBM8A, POLR2J3, TICAM2, BUD13,
PDCD2L, RPE, H2AC7, SCO1, EFTUD2, ALG1, SNRNP200, GRAP, ACTB, EIF3G, RPS7, RPS17, REXO1, PSMA2, CENPN, PSMC1, PHF12, MMS22L, POMP, RAB10, RACGAP1, TTC27, DPY30, ALG14, DNAJB12,
HS6ST1, SKA3, ARPC2, SEMA6B, EIF4G1, MRGBP, CLP1, MAP3K11, ATAD3A, WBP11, PIK3R2, ANKRD20A1, MED15, RAD1, LIN52, RNF144B, RPS9, BCL2L1, EPRS1, NDUFAB1, SF3B3, DCTN6, HDAC2, MRPL41, MRPS14,
PPIE, LRPPRC, NUTM2A, EAPP, KIRREL2, RABGGTA, PPP1R12A, FANCL, CWF19L2, GTF3C2, RPS3A, WDR26, EIF5A, ELAC2, MTERF3, ORC5, PARS2, TFB2M, PEX10, GLMN, GADD45GIP1, ESF1, PDCD5, CNIH2, DDX18,
TLN1, PCDHA1, HAUS5, NAF1, DPH6, SF3B2, EMC1, MRPL54, SP2, PIK3C3, THAP12, TARS2, IPO11, TOPBP1, CSNK2A1, TRRAP, KAT5, COX7A2, MTA2, ZBTB35, JUN, MIPEP, HEMK2, RHOA, TSR3,
CALM3, THG1L, MED18, HAPSTR1, RPTOR, ARF4, EIF3J, TPT1, PYURF, RPS19BP1, DNAJC17, MED29, FNBP4, NFRKB, MRPL27, CEP192, THAP11, AFG3L2, KMT2E, LAMTOR2, STIP1, EIF3H, SCFD1, MVK, TRIM28,
TAF1A, HEATR3, GSPT1, ELP4, OAZ1, GEMIN2, MED27, POLR2G, H2AC12, EEF1G, H3C13, SBDS, MAEA, USP37, CUL1, RAB7A, NUDT17, KDM8, TEDC1, TARS1, TRMT61A, KCNA10, PAXIP1, PPP2R3C, AFG2B,
SIRT4, ZNF721, NUP88, UBB, FARS2, CEP57, BCLAF1, PAM16, NOPCHAP1, ZNF143, TMX2, PA2G4, SMG6, NUDCD3, PIGW, NKTR, MRPL48, DPM1, USP36, H2AZ1, TAX1BP3, BCCIP, SNAPC4, XRCC2, TUBB4B,
MGRN1, NUBPL, DCTN4, STN1, CCAR1, SLC3A2, GBF1, GPN1, PNPT1, SLC25A26, DPM2, RTEL1, MRPL22, P2RX7, TMEM258, GTPBP8, RPL36AL, POTEF, RBM12, VIRMA, HMGCR, NOP53, MAU2, GMPS, CYFIP1,
SLC25A28, PMVK, NOC2L, NUDC, SYNCRIP, RSRC2, CRK, SLU7, C19orf53, PRP4K, HMGB1, TTI1, COX10, MICOS10, UBA5, ZW10, TSLIG2, MRPL45, MRE11, CUL3, EXOC1, MEAF6, SNRPA, UQCRFS1, FOXD4L4,
RRP12, CEP152, AHCYL1, NDUFA6, DHX30, PEX12, NARS1, FLCN, TAF13, GRB2, LENG8, AAMP, TRIP13, MOCS3, RPSA, PTRH2, ARGLU1, DHX16, DDX51, HSF1, PAF1, MRPL28, TMA7, FSAF1, PRC1,
CCSER1, AARS1, EPS8L2, INTS1, PDPK1, TRA2B, PROCA1, ZSWIM8, UPF2, NCBP3, DOLK, PPAT, SNAPC5, SRPRB, MRPL20, KRTAP9-2, FAU, GRSF1, TIMMDC1, SDHAF2, ZNF407, PAPOLA, BET1, NCKAP1, EIF3M,
YTHDC1, EXOC4, FASTKD5, ALG5, DR1, HNRNPA2B1, NR2C2AP, HOXA11, SCAP, NAT10, HSPE1, WDR25, ERCC2, TAF3, GTF2A1, EAF1, MTRNR2L3, FOXRED1, ATP6V1E1, HSPD1, SH2B1, ADO, COPS2, MYBL2, PFAS,
DHFR, EIF1AD, TRIM6-TRIM34, TRIM37, NUP58, STRIP1, MBTD1, CRKL, MGAT2, ALYREF, PEX13, GATC, NBAS, RTRAF, TXNL4B, RNF20, ZNF396, PLEKHG2, PPP1R7, AKIRIN1, LRRC2, FMC1-LUC7L2, FDXR, MRPL32, ACACA,
MTRF1L, INKA2, SP1, DOLPP1, PUM1, CWC22, N4BP2, ATXN7L3, DLD, ZFR, USB1, RRP7A, SPOP, MYCBPAP, NPY4R, SEL1L, TRAM2, MTO1, H3C3, MRPL50, DDX28, CPSF6, TIMM50, INTS10, TRMT10C,
INTS4, RFWD3, DUSP12, UBE2L3, DHX37, MRPS7, NUBP1, SDHB, TIMELESS, ZNF574, HARS2, PRORP, ACOX1, FANCM, SRRD, CCT6A, WTAP, ARHGAP11A, ALG12, ISCU, PEX2, RAC1, ZNF665, ANKHD1-EIF4EBP3, VCL,
MMP24, SMPD3, MED19, KEAP1, DDI2, ELAVL1, MMS19, COA3, CTDSP1, DYRK1A, TXN, LYZL6, ERCC4, MRPL30, TNPO1, USP8, ALG11, FCF1, BRMS1, TSACC, CACTIN, NDUFB5, PSMD11, POP1, TIMM44,
ANAPC1, TAF7, CDC26, HNRNPH1, SUV39H2, AEN, TM2D2, MTFMT, NDUFA5, RPP40, IMPDH2, ERGIC3, YBX1, ATP6V1C1, PHF5A, DDX19A, SMG7, HSPA13, CCNK, PSMG3, PGD, MRPL3, TSLIG3B, ATP5F1E, HECTD3,
TXNDC9, GFM2, RAB6C, CKS2, SRP68, PTP4A1, CBLL1, KIF2C, NBPF11, NUP188, APRT, OR11H4, NUP107, CATSPER1, MRPS22, RFT1, GGTLC2, CYP4B1, AQR, UNC50, ALG3, GAK, JPH4, TCEA2, GMEB2,
DESI1, NCAPH2, TMEM167A, MARCHF3, MTERF4, POP4, SIPA1, COQ4, PFDN1, VPS18, NSL1, CLCNKA, POC1B, SPRR2B, CDC25B, NDUFS3, U2SURP, FUT8, TGIF1, DDX17, CLASRP, SPACA3, H3C14, ANKRD49, UBE2G1,
TEN1, DNAJB13, LDLR, COX17, CPSF1, METAP2, ECSIT, CCNL1, ATPAF2, LRRC59, PPP1R2, RAD50, ATG9A, BOP1, TRUB2, TAMALIN, LAMTOR5, PRPF18, PARN, COPS5, RUMY1, UFM1, CLTC, TAF1D, CERS4,
EIF3L, XRCC3, MRPS2, CENPA, STPG3, GMNN, TMEM106A, PMF1, SMARCE1, ADRM1, GPHRA, ZNF217, MTBP, ICE2, SACK1H, FH, TOMM70, IGFBPL1, NMT1, NR1H3, ARL14EP, CCDC174, MRM3, LGALS9B, RBM5,
RNF25, SYNPO2L, YTHDF2, SDCBP2, NUDT16L1, ZNG1E, MYL12B, COG8, DIRAS3, MRPS10, SHC1, TM9SF1, EED, CARD14, TSLIG1, INTS5, CALHM2, HLA-DRA, NUP50, URB2, TCERG1, PPY, PEX14, LENG1, SSBP1,
SKP2, IMMT, KDM2A, DPP3, COPZ1, RAB43, KMT2B, MRPL46, POLG2, NPM1, RBFA, DNASE2, DLX3, TGS1, SLC22A17, ZNF705G, SSR3, DDX23, HSPA14, ASCC3, RSBN1L, PDE12, BORCS8, WDR24, EIF3E,
RNPC3, FBXL12, PRDX2, LBP, HASPIN, SPTSSA, DMAC1, MCRS1, C1QTNF4, ZNF34, RFK, RND2, ARL1, NELFE, TEDC2, METTL2B, PTDSS1, SCYL1, LPO, NDUFS7, LCE1A, ALG10B, FBN3, KDSR, SUPT5H,
UBE3D, CNOT11, GEMIN4, CTSK, UNC119, CA5A, RNF41, RCC1L, EIF2S2, ATP5F1C, PTPRCAP, KHSRP, RNASE9, SHLD2, RASA3, WAPL, CCDC169, ATXN10, SREK1, LUC7L3, SYTL1, GNAT1, KHDRBS1, BRI3, TFIP11,
ABR, IL1R2, LRP3, HROB, GATAD2A, VPS26C, PMF1-BGLAP, MRPL51, DOCK7, TRIM74, FBP2, NOLC1, RBP3, RAD51B, DNAJA2, VEZT, TUBB, HNRNPF, USP17L5, FPGS, CXCL17, C11orf58, CNOT1, SPG21, MUS81,
XRCC4, SYF2, TCFL5, DNAJC21, CACNG1, MRPS35, MALSU1, RFC2, SOS1, INTS12, USE1, SUGP1, SNRPE, RAB21, SNRPD2, PSMD13, RPL28, ING3, GHSR, DDX54, H4C8, MRPL43, AARS2, INSL3, ZNHIT2,
PCDHA8, ARHGAP42, CYC1, KMT2A, THRAP3, NOSIP, OGDH, PNN, AATF, ITGA5, TLE2, FGFR1OP2, PAK4, KDELR2, RBM19, SPTLC2, SAMM50, GGTLC1, PCSK7, H3C2, RIC1, VPS54, POM121, SSB, CABP2,
POLR1A, AMER3, NEMF, ZNF541, SOAT2, SUB1, TBX10, KPNA2, CDC6, ZMAT2, NDUFC2-KCTD14, H2AC13, TELO2, CA11, VPS45, JMJD6, GNL1, SLC12A5, FEN1, PTPRM, RPAP1, EXOC3, FBXL18, BCS1L, ABHD18,
TIMM22, LTB4R, GNPNAT1, GIPR, CDK4, CTDNEP1, WSB1, SPMIP6, YWHAE, RPS27A, CNOT10, ARID5B, RAPGEF1, WDR4, EPX, MCAT, KCTD10, MRPL49, HAPLN2, EFR3A, RER1, OGA, RPL10A, OR8I2, NFE2L2,
GTF2H4, XPO1, LCN12, METTL5, RIOK3, NFYA, PLA2G5, EEF1A2, APIP, MIGA2, MRPL1, NDUFB2, STT3B, EMC9, CHRM1, TSSK4, CLSPN, CASR, ADAMTSL4, INO80B, SPNS1, MARCHF9, RELA, HNRNPD, EFNA3,
TMEM151A, AP1S1, KCNJ9, PHIP, INO80C, KRTAP5-11, GLMP, PNPO, TUBD1, SETD1B, HEATR9, CIITA, GMFG, PGM3, TCP11L1, GTF2F2, CFAP410, AUP1, P2RX3, PDAP1, ERBB4, BNIP1, VCPKMT, WBP4, ADAM17,
USP17L13, PUS3, RNF121, PIK3R1, VPS53, OMA1, CS, STX5, HOXC9, RRAGA, SEPSECS, ERCC1, DHODH, FGF19, FBXO11, ATP5MG, GEN1, EIF3F, PSENEN, PPM1D, SNAPC1, GJC1, CALR3, TMEM41B, TTC9C,
PRAMEF14, DUSP4, BCL7B, SUCLG1, PALB2, UBE2G2, CAMLG, PKM, RFXANK, CPAP, FBP1, QRICH1, GGA3, CORO1C, C3orf38, BUB1, PLRG1, BID, RFXAP, RPUSD3, HRC, SLC25A19, PDE4DIP, EIF4H, RARS1,
CLCC1, UBXN1, ARSA, LIPG, ALG9

Screen: Cell-essential genes in COR-L105
The 33 cell line GeCKOv2 dataset from PMID:27260156 was re-analysed using the CERES method in PMID:29083409 and this CERES dataset was loaded into ORCS. To identify gene hits at an FDR < 0.05, ORCS estimated FDRs for the CERES GeCKOv2 dataset using customized gold-standard positive and negative sets of genes. The custom positive set included genes essential in at least 90% of cell lines in both the CERES Avana dataset (PMID:29083409) and the 10 cell lines included in Bertomeu et al. (PMID:29038160). The custom negative set included genes essential in zero cell lines from one of the two datasets and in <=10% of the other dataset. Genes scoring among the top 1,500 in >10% and at least two cell lines in either of the following three studies were further filtered from the negative set: PMID:27260156, PMID:27760321, PMID:28162770.
Cells: COR-L105 (Lung Cancer Cell Line)
Setup: Timecourse, 21 Days
Phenotype: cell proliferation
